Organism: Homo sapiens
Source: Harmonizome dataset LINCS L1000 CMAP CRISPR Knockout Consensus Signatures
Set type: gene perturbation
Association: gene-gene associations by differential expression of gene A following perturbation of gene B
Measurement: gene expression by L1000 assay

Increased expression (250):
KYNU, PEG10, AKR1C2, S100P, FN1, GPRC5A, SLC6A14, CITED2, NID2, AKR1C1, EPS8, TFPI2, PLK1, COG7, SRC, TGFBI, YME1L1, CSTA, POSTN, VEGFA, PLXNB2, ASNS, LGALS3, CREB3L2, STC1,
FLRT3, COL6A3, HSPA1A, SLC25A13, CYP4B1, CTSH, SPEN, AKAP9, MET, TFRC, SLPI, ADARB1, DHDDS, INAVA, SMYD2, MID1, NVL, PLXNA1, CEBPA, ADM, HLA-DQA1, IRS1, CEACAM6, HSPA6, ADCY1,
ZNF512B, APOBEC3B, AKR1C3, PLS3, HK2, INHBB, JAG1, OPN3, SMS, IGSF3, SVIL, SMARCA1, PFN2, THBD, NQO1, FGG, NFE2L2, KLHL21, TCTA, SGCE, H2AC6, TMEM243, LAMB1, CAV2, COL5A2,
TENT5A, GDPD3, ARNT2, CCNB1IP1, MAP4K4, BID, TRRAP, HACD1, LBH, CYP24A1, CX3CL1, GRB7, NID1, ID4, RIOX2, TRIB3, COL4A6, PHLDA1, CNPY3, GPRC5C, SLC19A2, MYOF, UPK1B, DMD, PCNA,
FCGBP, BCAS3, CRISP3, DDX42, NGRN, DHRS9, OFD1, PAN2, IRAG2, TBC1D9B, EOLA1, KRT18, GPNMB, STAM, TM4SF1, IL13RA1, KRT17, TNS3, ACOT9, SLC2A10, MUC5AC, JARID2, DMBT1, SKAP2, OSBPL9,
ABHD11, ADGRG6, CETN2, NELL1, SLC7A5, LPAR6, KAZN, GCNT3, AFP, JUP, SHROOM2, PARD3, CDH1, RPA3, BMPR1A, PPARGC1A, ADGRF5, KCNJ15, CAMK2N1, NXF3, VAMP7, LOXL2, KDM6A, SYNE3, OBSL1,
SERPINH1, MDFIC, PANK2, NUP50, DCP2, CDH6, MUC5B, EOLA2, ID3, KHNYN, ACTA2, RREB1, SCEL, PGD, MATN2, GSTM3, PKD1P1, COCH, SETBP1, DKC1, WNT5A, FAS, LGR4, MALT1, AP1G1,
IFRD1, RANBP9, CHKB, DCT, TNFRSF10B, KCNJ16, NT5C2, YAP1, GNE, CDC16, DDX10, ALDH5A1, SMOX, BDNF, NAV2, NXT1, KRT8, TBX2, KLF9, FGA, PTPRK, WASF2, DNM1L, AVPI1, LGALS13,
LAMC1, XK, H2BC5, NOTCH3, WDR26, GATAD1, ELOVL4, RBM47, COL15A1, MAGEA3, PUDP, ZMIZ1, TYW1, SERPINB8, FOXC1, SLC2A1, RAMP3, PGK1, HCCS, PLK2, SULT1A2, IRAK1, KIF23, LYPD1, NSUN5,
TUG1, FLNA, SLC2A3, HLTF, H1-2, SOX9, PADI2, PRAME, RIN3, CAV1, DGKD, PPFIBP2, USP3, CYP1A1, LYPLA1, LGALS3BP, PFKP, OVGP1, CARMIL1, PSCA, ACTG2, CDK14, MIOS, STAT6, TIMM9

Decreased expression (250):
CXCL14 MAP7 LOXL1 IGFBP2 TFF3 PCSK1 RNASE1 PLTP PLSCR4 AMACR CLU C1R GRIA2 TMEM176B F12 MCOLN1 PLA2G2A OLFM4 PRR7 ERG ARPP19 GPM6A SELENOP DACH1 MME
SFRP4 LRIG1 LGALS4 ZNF589 F2R EHHADH PRKACB MEN1 LGR5 SEL1L3 SYT1 FADS3 QDPR AZGP1 TAC1 ECI2 MCTP1 COMP GBA1LP MMP3 RAPSN FBLN5 DUT NNMT PSAP
MOXD1 ABHD6 ATP8A1 GPSM2 TPD52 CXCL12 BMP7 FPGS ETS2 APOD F13A1 SERPINE2 PTGIS SPINK2 ABAT SEPTIN11 CD81 PDGFRA PRUNE2 TMEM176A TPBG ABCB1 ESR1 PTGDS COQ8A
DKK3 ECM1 ACSL5 PSMC3 INSM1 PDIA3 EEF1D SNAP25 ADH1B PRKAR2B NLGN4X RARRES2 CCP110 RAD23B CLGN NUSAP1 MEOX2 MYB SDC1 BIN1 AOX1 EEF1A2 CDK17 FKBP11 ELK3
PELI1 HOPX BASP1 ETNPPL PUF60 CD9 SYT11 TCF12 ADI1 IL13RA2 ALCAM ME3 CDO1 CD163 COL10A1 RASIP1 PSMB10 CCL19 HMGCS2 CLDND1 CDKN2A SERPINI1 NDUFS6 RBM3 PROCR
TXNIP CD52 PCP4 TRAF5 CNR1 AKAP7 DCN MAP3K5 FABP4 NR1H3 CTNNAL1 FABP7 SERPINB6 MCUB ASPN ASCL1 EPHB2 SPOCK1 AOC1 MCL1 CHN2 GUCY1A1 ADIRF IL33R PCK1
TIE1 TSC22D2 NTRK2 PHYH TMEM45A MFAP5 ADH1C HTR2B GTF2H4 COL14A1 MFAP2 IL17RB CYP2E1 SLCO1B3 ELOB JUND RHOB ADRA2A NDFIP1 DPEP1 STX3 CALB1 PPP2R2B IFI30 SCG5
PDLIM4 MYL2 GOLM1 GSTA1 ENPP4 SERPINB4 BAALC PRELID3B ZNF365 PDZK1 RAMP1 OAZ1 TOX CD59 NFASC PTPRE DKK2 ACADVL ZNF22 UGT2B15 MYH2 MARCO IL32 TSPAN13 ACP2
SIAH2 PLA2G4C MPC2 PCSK1N ZNF423 PAGE4 YPEL1 PDE10A RAB11A LGALS1 ZBTB20 PDE4B EIF5A DSG3 APCS RTN1 AK5 GUSBP3 ATP1B3 BZW1 MYBPC1 AIF1 AMDHD2 PDE2A KHDRBS3
CYP3A4 NDUFS7 SERF2 SPON2 CDC20 GREM1 PRPF19 ABHD3 SCRG1 PRR5L NAT1 GAL IRS2 HAT1 SPCS3 WLS ADAM15 ALOX15B CHGB CD164 TFF1 CDKN2C VPREB3 PSD3 E2F2

Set: SLC38A3
solute carrier family 38, member 3.  (NCBI Entrez Gene Database, 10991)
Link: https://ncbi.nlm.nih.gov/gene/10991
